Screen: Cell-essential genes in NCI-H650
Species: Homo sapiens
Database: BioGRID ORCS
Description: Genes with a Scaled Bayesian Factor (BF) greater than 0 were identified as fitness genes (hits) for this cell line in this CRISPR screen. The modified BAGEL analysis computed gene-level BFs by the sgRNAs by averaging them instead of summing them. A 5% FDR threshold was used.
Cells: NCI-H650 (Lung Cancer Cell Line)
Setup: Timecourse, 14 Days
Phenotype: cell proliferation
Library: Human CRISPR Library v.1.1 (CRISPRn, knockout, Cas9)
Format: Pool, negative selection
Genes scored: 17995
Analysis: BAGEL
Hit criterion: Score.1 (Bayes Factor) > 0.0
Study: Behan FM (2019), PMID 30971826

Hits (934):
UBL5, THOC2, SNRPG, SNRPF, SNRPE, SNRPD3, RPS28, RPL5, RPL34, RPL18A, RPL15, RGPD6, RAN, PRPF38A, POLR2A, PHF5A, NPIPA5, ATP6V1A, ABCE1, CDC27, RPL37A, SRP54, SNU13, EIF4A3, PRAMEF11,
ATP6V1H, INTS11, SF3B6, RPS15, SPC24, RRM1, XAB2, RPL32, COPB2, SRSF3, KIF11, NDUFC2-KCTD14, MYC, CDK1, RPL3, PSMA1, SF3B3, CRKL, SMU1, CKAP5, SF1, VCP, SNRPA1, RPS20, H2BC3,
PLK1, POLR2B, POLR2C, ATP6V0C, SF3A3, RPL31, AURKB, RPL23, SARS1, RPL13, PSMD2, CDC16, DHFR, ATP2A2, CCND1, TUBB, CTDP1, RBMX, LCE1E, MAK16, UBA52, RPL17, BANF1, FAM86B1, WDR33,
IPO11, WEE1, GSPT1, LSM2, RPL8, MAD2L1, KIF23, EEF2, EIF1AX, H2BC7, GPX4, NARS1, RPS4X, PUF60, DTL, POLR2L, PSMA6, SEC61A1, RPS23, RPS7, FBXO5, PSMD11, RTF2, POLD1, HNRNPK,
MTBP, PKMYT1, PRPF31, SNRPB, EIF3A, TUBA1B, DDX56, POLR1F, SF3B5, PSMB4, VPS28, CDC7, BCL2L2-PABPN1, SRSF7, CSE1L, TICRR, YARS1, RPL11, HMGCS1, LUC7L3, ECD, TCP1, RANGAP1, SUPT5H, MFAP1,
RPL10A, BIRC5, RBMXL1, LSM7, PSMC4, PSMA2, TBC1D3F, CCT8, SUPT6H, RRN3, SRSF1, NIFK, RPS12, SS18L2, RPS3, RPS21, PSMB2, RPS19, DYNC1I2, SPC25, PSMB1, PSMB3, PSMC3, SNRPD1, PSMA7,
RPL27A, CARS1, GTF2E2, NSL1, GTF2B, PSMC2, POLR2H, PHB2, RPS11, EIF3D, VARS1, WDR43, YJU2, SRSF2, ATP6V1B2, WDR7, RBX1, EIF3B, TYMS, TIPARP, CCT3, RPS16, CDC23, PHB1, PCYT1A,
RPS5, H2BC9, RPS29, POLR3A, RHOA, RPS15A, LRR1, RRM2, HNRNPL, GTPBP4, DUT, MED14, COPB1, POLR2F, ISCU, PSMB5, GINS1, CDC73, POLR1B, RPA1, ANKLE2, COPA, ELOB, EIF2B4, MCM3AP,
DARS1, NAPA, HMGCR, PHAX, ETFRF1, PSMA3, ERH, CNOT3, CDC45, DDX18, EFTUD2, RPL19, PLGLB2, U2AF1, RPS8, TSR2, VPS18, NCBP2, CHEK1, RPS18, ARIH1, DONSON, ADSS2, RPS9, DDB1,
RBM39, RAD51, PSMD6, RPL14, KRAS, SRP19, SMC1A, CCNK, NAPG, ANAPC4, PSMC6, RPSA, PPIL2, CHMP2A, ANAPC1, RPL36, RNF113A, PSMD3, RBM25, EIF4A1, EIF2S3, UBE2I, KRTAP4-12, COPZ1, KAT8,
LSM4, IGBP1, EIF3CL, SMC4, RPL18, INTS9, RPL4, COPS5, ESPL1, SON, NPLOC4, ORC6, SNW1, H2AC14, GPN1, H2BC4, ATP6AP2, PCNA, 729574, CCNA2, BRF2, DDX54, TUBA1C, NSF, ATP6V1D,
PRPF8, USP39, EIF3I, TXNL4A, RPS13, ANAPC10, SIN3A, PRELID3B, CDT1, RPL7, ACTL6A, NUP160, RACGAP1, PSMB6, RHEB, RPLP1, RPS24, CTCF, KNL1, PSMD12, CDC20, TOPBP1, SMARCA5, CHAF1B, SNRPD2,
KIF18A, TOP2A, ATP6V0D1, GOLGA6A, NUS1, SEH1L, PAFAH1B1, GGTLC2, STRADB, FMC1-LUC7L2, EIF4E, RSL1D1, AQR, SNRNP200, SRSF6, KPNB1, ATP6V1E1, COPE, PRELID1, PWP2, POLE2, CCT2, YPEL5, TBL3, SART3,
GINS2, CDK2, RPL23A, HAUS5, RUVBL2, HINFP, ATP6V0B, CDC123, BUD31, EIF2S1, CIAO3, TNPO3, DDX11, NOP58, KRTAP4-11, EIF2B5, IARS1, MAT2A, UFD1, PPP2R1A, EIF3C, NEDD1, RPA3, ZFC3H1, USPL1,
PSMD4, TRAPPC8, LIAS, AKR1B15, NSA2, CHMP6, GARS1, NUTF2, ATP6V1G1, YRDC, H2BC13, RPL35A, DDX3X, IMP3, RBM22, EIF3F, H3C14, SNRNP70, RPL6, ANAPC2, DHX15, CDC5L, PCF11, EEF1A1, ZNF830,
CCT7, SF3A2, DHX37, NUP85, DHFR2, PPP1CA, CRNKL1, CPSF3, PSMB7, PSMA5, RNGTT, KRTAP5-6, NUP88, ISCA1, MZT1, RPS6, GINS4, CDK6, CCT6A, ALG11, HNRNPH1, NOP56, ATP6AP1, RPA2, PSMD1,
ITGAV, MCM2, RCL1, POLR2D, ETF1, COPS2, TSG101, GBF1, LSM5, NUF2, TUBGCP4, RPL30, INTS2, YBX1, KIN, AKIRIN2, VDAC1, ORC1, PRPF19, RBM17, AARS1, SCAP, SPDL1, RSL24D1, EIF4G1,
IFITM3, TOP1, THOC3, POLR2G, UBB, TONSL, EPRS1, CELSR2, RPL27, PRC1, RPS2, ATP1A1, LARS1, SNAPC2, SF3B4, HAUS1, ITGB5, MEPCE, PSMD13, TIMELESS, RPL13A, XRCC6, NUP133, PSMA4, DYNC1H1,
SLU7, DHX16, RAPGEF1, CLP1, NDE1, POLR2K, SGO1, PDCD7, KIF14, TUT1, MT1E, ATP5MG, RPL7A, ATP6V1F, OGDH, PGAM4, PPIL1, HCFC1, SRBD1, SF3A1, RIOK1, ATP6V1C1, RAD21, INTS7, SNAPC3,
H2BC15, DHDDS, RPL12, RPL36A, UBE2M, POTEG, SDE2, DDX10, NUP214, ATAD2, DNM2, KDELR2, TRRAP, HEATR1, ISY1, SEC13, PTPN23, SLC20A1, HAUS6, NUP153, CDC42, IDH3A, TRPM7, HSPA9, GOSR2,
ACIN1, NKAP, BPTF, HAUS8, UGT1A7, NFS1, SPOUT1, ADH5, POLE, SART1, RPL7L1, SNAPC4, BUD23, DDX5, FDX1, ALG1L1P, RPL21, KRT86, WDR82, HAUS3, GPKOW, EGR2, DTYMK, NVL, SAP30BP,
PPP1R2, GNA13, SFPQ, PMF1-BGLAP, RAC1, COX20, ZNG1A, PPIAL4G, POLR3F, RBM8A, LCE2C, HNRNPC, PRPF3, TPT1, SNRNP25, WDR70, POTEM, GOLGA8M, LCE2A, RPL22, NOL6, POLR2E, UBTF, BCAR3, H2BC6,
GTF2A2, MED11, HSP90B1, PPAN, ESS2, AP1G1, PABPC1, PRPF40A, PRKRA, CCNB1, PRAMEF6, NDC80, SDAD1, PSMD14, HMGA1, QARS1, POLR3B, CTR9, ISY1-RAB43, KANSL2, PKIA, ZNF207, DDX47, GNL3, NAA50,
ELMO2, PTK2, AVPR1A, WDR75, CAD, RFC3, DENR, SEC61G, EIF2S2, ACTR2, EIF5, RPS14, PSMC1, RBBP8, NUP155, NUBP1, NUDT21, FOSL1, AHCTF1, WDR36, POLR2I, TOR1AIP2, CWC22, NDUFB3, ACO2,
CSNK2B, CENPK, MCM5, ARMC10, RAMAC, HNRNPU, U2AF2, PLK4, CDK11A, TUBG1, PABPN1, YWHAE, H3C13, RPL38, UBE2H, GON4L, BRD4, RPL26, TUBGCP3, EIF2B2, POLR1A, MAX, GPS1, SINHCAF, WDHD1,
XRCC3, SSU72, PKN2, SNRNP35, SACK1D, PLRG1, POMP, ANAPC5, BUB1B, MAP1LC3B, SEC63, P2RY8, RWDD4, POM121C, UBA1, TSC22D2, KRTAP4-8, ZNG1C, TARS1, C12orf75, AAMP, POLD2, MPHOSPH10, BUB3, LIMS3,
PRPF6, RRS1, HSPA5, MAGED4, MED4, H2BC11, NOC3L, AURKA, NRBP1, OLA1, BANP, CCT5, LCE1A, CDK12, UTP15, RRP9, ZNF492, TBCA, NEDD8, TMEM183A, RAD51C, KRTAP4-2, H2AC6, ZNF320, PPIL4,
LRRC37A3, UBR4, RIOK2, EIF1, NDUFAF4, RRP7A, KLRC4, PISD, KRTAP9-4, UTP20, SSX2, WBP11, RUVBL1, NOC2L, NIP7, HPCAL1, RNPS1, CENPC, SMG1, MSTO1, CENPE, BMS1, PRPF38B, DDX39B, RPTOR,
CFLAR, LSM6, RHOG, RPS10, RPLP0, AK6, DHX8, COX6A1, PPP1R10, ARL2, RAP1A, LCE1F, FERMT2, INTS4, ZDHHC11, HAUS7, PRIM1, RRAGA, NCAPD2, GTF2IRD2, YAE1, NRDE2, SCD, ANAPC11, ZNF407,
CHERP, TMA7, RBBP6, CDK4, MRPL34, DYNLRB1, ALG10B, SPDYE1, PFDN2, USP37, HNRNPA1, RPL24, SRP68, DMAP1, COPS8, POLA1, ASPM, RNF145, RPF1, HLA-B, CDC6, INTS8, DHX9, NUP43, FRG2C,
TRAIP, VPS16, RHOQ, H2AX, ARCN1, FCF1, SENP6, DNAJC8, KRR1, PLA2R1, TM4SF4, SCAF11, ERCC6-PGBD3, FNTA, INTS1, KCMF1, MED6, CHMP3, BTF3, XCL1, MTOR, ENPP3, NXF1, CENPW, MED12,
RFC4, JUNB, SAP18, PES1, USP17L5, SSRP1, RPS27A, NCBP1, EIF2B3, IMPDH2, SF3B2, ARID4B, DLK1, POLD3, CADM4, KARS1, CYP4X1, EIF5A, DUXA, S100G, SLX4, SMC2, UBAP1, ABCB1, CKAP2,
RPAP2, TUBG2, ALYREF, PPP4C, PKM, ADAMTS3, GPN3, IGF1R, NOL7, GTF2IRD2B, NOP14, SCAF1, ERCC3, WDR74, DDX24, CHMP4B, CDC40, ARL10, EIF3G, MAEA, ZBTB35, NAIP, SCG5, PFDN6, BYSL,
SRP9, RPF2, PGGT1B, MED28, COX17, CLSPN, PAM16, BAK1, SUDS3, UBE2S, MYH9, TFIP11, CASTOR3P, SNAPIN, VPS4A, CCT4, PPA1, WDR3, MRTO4, PSMC5, CSTF3, FAM25A, ELOC, UBQLN4, PDCD11,
RBM4B, DGKD, BCAS2, NFYA, KANSL1, SF3B1, POLR1H, ZRANB2, EEF1B2, PRPF4, GID8, INO80B, PPIA, SKP2, FAHD2B, U2SURP, PPIE, KRT8, DHX38, NOP2, HIPK3, ATR, RRP15, PMPCB, TBCB,
BTBD6, PSPC1, KRTAP5-10, ALOX5, TUBGCP2, TM2D2, WNK1, OTUD5, PCBP2, BLTP1, CEP55, SRPK2, NAA38, GGTLC1, INCENP, MTREX, SRSF11, USP10, SBNO1, RBBP4, SSX3, ZNF285, SYS1, CHCHD3, IK,
GTF2H2C, FARSA, NFYC, GRWD1, NUDT10, EXOSC9, NIPSNAP2, MCIDAS, BAZ1B, PDS5A, VMP1, LYRM7, SNRNP40, SUPT16H, PTMS, RILP, KRTAP12-4, EIF3E, CIAO2A, MTIF2, RAB1B, POLR1C, DBF4, H2BC8, PRP4K,
TRIM49, PMPCA, SLC9B1, MRGBP, MIS12, CCNT2, PLEKHM1, RPL37, CNN2
